Organism: Homo sapiens
Source: Enrichr library LINCS L1000 Chem Pert Consensus Sigs
Set type: genes differentially expressed after treatment with a drug or compound
Resource: https://maayanlab.cloud/sigcom-lincs/#/Download

Up-regulated or higher (245):
ACE2, ACLY, ACOT7, ADA2, ADAMTS5, ADD3, ADIRF, ADO, AKR1C3, AKR7A3, AMH, ANPEP, AOC1, ARHGAP26, ARMCX1, ARTN, ASPA, BCAM, BHLHE41, CA2, CALB1, CALML3, CASP10, CAVIN3, CCDC22,
CCK, CCND2, CCR2, CDC42EP4, CDH16, CDK18, CEMIP, CENPU, CFD, CGA, CHGB, CHL1, CHN2, CLEC3B, CLMN, CLN8, COBL, COG2, COG7, COPS7A, COX7A1, COX7B, CPE, CPPED1, CPVL,
CRYAB, CSF2RA, CSNK1A1, CSTA, CTBP2, CX3CR1, CXCL12, CXCL13, DACT1, DEFB1, DEGS1, DOCK10, DSTN, DTL, DUT, E2F2, EAPP, EGR2, EIF5A, ENPP2, EPB41L3, EPHA4, EPHB6, EPPK1, FCER1A,
FGL2, FIS1, FSCN1, FUT8, FYB1, GAB2, GATM, GDF3, GGT1, GIMAP6, GLDC, GLIPR1, GPER1, GRAMD4, GREB1, GRIA2, GSN, HIP1, HK2, HLA-DQA1, HMG20B, HNRNPL, HOXC6, HSD17B1, HSPA6,
ID2, ID4, IGFBP6, IGSF6, IL16, IL6R, IMPA2, IPO13, IRF4, ISYNA1, ITGA7, JAG1, JAK2, KBTBD11, KCNJ16, KCTD12, KLK6, KLK7, KRT17, KRT6A, LGALS2, LGALS3BP, LIMA1, LIPE, LITAF,
LMNB2, LPAR6, LRP8, LSM1, LSM5, LTBP3, LY86, MAF, MAL, MAST4, MDFIC, MED24, MNDA, MSMB, MTMR2, MYRF, NAAA, NBL1, NDRG1, NEFH, NELL2, NID2, NIPAL3, NLRP2, NPIPB3,
NPY1R, NR3C1, NRBF2, NTRK2, NTS, OLFML2A, PADI2, PAK1, PARM1, PCNA, PDGFC, PDZK1, PDZK1IP1, PELI2, PFDN4, PFKP, PGAM1, PLXNC1, PNMA1, PPARG, PRNP, PTHLH, PTPRD, PTPRN2, PUF60,
QKI, RAB11FIP1, RAB4B, RAP1GAP2, RASA4, RASSF2, RASSF4, RBM47, RCBTB2, REL, RELB, RHOBTB1, RNF125, RNF128, RNF19B, ROGDI, RPS27L, RPS4Y1, RSF1, RTP4, RUNX3, SCAF11, SEMA4D, SERPINI1, SIRPA,
SKAP2, SLAMF7, SLC12A2, SLC16A4, SLC17A3, SLCO3A1, SLCO4C1, SLIRP, SMAD7, SNAP25, SNRPB2, SNRPG, SPATA20, SPINK2, SPINT2, SPRR2B, SPRR3, ST18, STAR, STX3, SYT1, TAPBPL, TARP, TCN1, TERF1,
TFF1, TGFA, TKTL1, TMEM259, TNC, TNFRSF25, TNFSF10, TRIB2, TRIP6, TSNAX, TYMS, UBE2M, UBTF, VAV3, VCAM1, VSNL1, ZEB2, ZNF430, ZNF652, ZNF721

Down-regulated or lower (245):
SPARCL1, NUP58, MSX1, NPY, ADGRA3, PLS1, ACP2, ADAMDEC1, CPB2, STAG3, ECM1, MMP9, CD82, CFTR, CCN2, SDR39U1, NETO2, DAD1, CNPPD1, LRRC17, PON3, MAN2A1, OXA1L, ARG1, FBXO11,
IRS1, PFN2, PON1, NFATC3, C9, CCDC86, NT5C2, LRBA, FPGS, C4BPB, CD163, KLHL41, ADH1A, PLA2G2A, PCP4, SDC2, USP7, F7, SERPINA10, REEP1, LOX, DNAJA3, PAX5, ACAA1, IL1R1,
SLC38A1, SLC1A1, SLC7A1, LOXL2, EREG, AOPEP, LYZ, LYVE1, HOPX, OPHN1, SYNM, TTN, CFHR2, CEBPB, CFH, NAMPT, RGS13, FGL1, FAM8A1, CHI3L1, GRB14, FABP4, MYL12A, CMTM6, ARHGDIB,
TMED9, SERPING1, LEF1, APOC3, IFRD1, CEACAM6, PEG10, SERPINB9, SH2D4A, TTR, SLC35G2, ARPP21, SCD5, IFITM2, CYP4B1, GNAS, UGT2B28, NNMT, ANXA10, SMARCA1, C1RL, GC, EXPH5, SLCO1B3, NUPR1,
ACSL5, CEACAM7, CHAC1, MYD88, KLHDC10, G0S2, ADK, CBS, ABCC3, TSPAN13, BGN, ANXA3, CYP1A2, APOB, LECT2, MYH10, EPB41L4B, PROM1, RFTN1, PPP1R3C, MTUS1, HS2ST1, ST3GAL5, SLPI, CXCL2,
TRIB3, SLC39A14, GABRE, AK1, CCN1, PDGFRA, PKIA, ZNF423, TFR2, VSIG4, DKK1, UGT2B4, GGCX, ST6GAL1, AHSG, LMO3, ASNS, IGFBP2, SEC11A, ZC2HC1A, SELENBP1, TMSB15A, TRAPPC3, GCHFR, TDO2,
MMRN1, GLS2, SLIT2, XPO7, SAA4, TMOD1, PTX3, COL9A2, LPIN1, UAP1, MT1M, CYP4F3, TMBIM1, CP, C1QA, S100A8, MOXD1, MECOM, PID1, ADGRG2, CRISP3, INHBE, SCGB2A1, HP, BCAT1,
DES, CCL13, LMAN1, BTG3, SERPINA7, PRKD3, MT1G, RPL10, IL13RA2, EMC3, MARCO, C3, IGFBP1, APCS, ALDH5A1, KLF5, ITIH3, MBL2, TNNC1, SLC2A10, HSD17B6, FTH1, ORM1, S100P, C4BPA,
PDGFD, RPIA, RND3, F9, ALOX5, SDC1, EFEMP1, DNAH7, HAMP, COCH, PSAT1, GOT1, AQP9, CD59, KYNU, MMP11, CD55, C6, GSPT1, LBP, CD14, ADH1B, MEIS1, JMJD6, FMO5,
CD164, EIF2AK1, TAF15, SERPIND1, SLCO4A1, CDV3, BCHE, PRDX1, IFITM3, APOA2, SOD2, STXBP2, MET, LTF, RGCC, IGF2BP3, ASPN, UBE2E3, WLS, SLC39A8

Set: Bilobalide
